Hydroxyurea_NCI-H2347
Homo sapiens, Harmonizome dataset Tahoe Therapeutics Tahoe 100M Perturbation Atlas

Hydroxyurea perturbation in NCI-H2347 cell line (Tahoe Therapeutics)

Set type: drug perturbation
Association: gene-drug perturbation associations by differential expression of gene following drug perturbation
Measurement: gene expression by RNA-seq

Increased expression (100):
- NDRG1 (N-myc downstream regulated 1)
- FNDC3B (fibronectin type III domain containing 3B)
- ERO1A (endoplasmic reticulum oxidoreductase 1 alpha)
- NAMPT (nicotinamide phosphoribosyltransferase)
- TSC22D2 (TSC22 domain family member 2)
- HSP90AA1 (heat shock protein 90 alpha family class A member 1)
- FXR1 (FMR1 autosomal homolog 1)
- HMGA1 (high mobility group AT-hook 1)
- FAM13A (family with sequence similarity 13 member A)
- UBA6 (ubiquitin like modifier activating enzyme 6)
- CTNNB1 (catenin beta 1)
- RNF145 (ring finger protein 145)
- FN1 (fibronectin 1)
- ZNF292 (zinc finger protein 292)
- TFG (trafficking from ER to golgi regulator)
- MAP4K5 (mitogen-activated protein kinase kinase kinase kinase 5)
- GRB10 (growth factor receptor bound protein 10)
- KMT2E (lysine methyltransferase 2E (inactive))
- TBL1XR1 (TBL1X/Y related 1)
- HIF1A (hypoxia inducible factor 1 subunit alpha)
- TOP2A (DNA topoisomerase II alpha)
- ANXA5 (annexin A5)
- SLMAP (sarcolemma associated protein)
- RBPJ (recombination signal binding protein for immunoglobulin kappa J region)
- TOP1 (DNA topoisomerase I)
- ZFAND3 (zinc finger AN1-type containing 3)
- NUP58 (nucleoporin 58)
- ARRDC3 (arrestin domain containing 3)
- USP3 (ubiquitin specific peptidase 3)
- DHX15 (DEAH-box helicase 15)
- HNRNPA2B1 (heterogeneous nuclear ribonucleoprotein A2/B1)
- MYO6 (myosin VI)
- WAC (WW domain containing adaptor with coiled-coil)
- PABPC1 (poly(A) binding protein cytoplasmic 1)
- ADAM9 (ADAM metallopeptidase domain 9)
- CDC73 (cell division cycle 73)
- DYRK1A (dual specificity tyrosine phosphorylation regulated kinase 1A)
- PTP4A2 (protein tyrosine phosphatase 4A2)
- SETD5 (SET domain containing 5)
- NCKAP1 (NCK associated protein 1)
- MXD1 (MAX dimerization protein 1)
- PTK2 (protein tyrosine kinase 2)
- HSP90AB1 (heat shock protein 90 alpha family class B member 1)
- GPRC5A (G protein-coupled receptor class C group 5 member A)
- NFKB1 (nuclear factor kappa B subunit 1)
- MSN (moesin)
- TRIO (trio Rho guanine nucleotide exchange factor)
- SEC23A (SEC23 homolog A, COPII component)
- MATR3 (matrin 3)
- RPL5 (ribosomal protein L5)
- ATP13A3 (ATPase 13A3)
- B4GALT5 (beta-1,4-galactosyltransferase 5)
- MBOAT2 (membrane bound glycerophospholipid O-acyltransferase 2)
- LRRFIP2 (LRR binding FLII interacting protein 2)
- QKI (QKI, KH domain containing RNA binding)
- DHX9 (DExH-box helicase 9)
- PSMD14 (proteasome 26S subunit, non-ATPase 14)
- CCNL1 (cyclin L1)
- KDM6A (lysine demethylase 6A)
- RYBP (RING1 and YY1 binding protein)
- MBNL1 (muscleblind like splicing regulator 1)
- ITCH (itchy E3 ubiquitin protein ligase)
- NPEPPS (aminopeptidase puromycin sensitive)
- UBE2D3 (ubiquitin conjugating enzyme E2 D3)
- MKLN1 (muskelin 1)
- HSPA8 (heat shock protein family A (Hsp70) member 8)
- TXNRD1 (thioredoxin reductase 1)
- GARS1 (glycyl-tRNA synthetase 1)
- ELF3 (E74 like ETS transcription factor 3)
- SPAG9 (sperm associated antigen 9)
- PCBP2 (poly(rC) binding protein 2)
- RHEB (Ras homolog, mTORC1 binding)
- TPM3 (tropomyosin 3)
- ENO1 (enolase 1)
- SEMA3B (semaphorin 3B)
- MIER1 (MIER1 transcriptional regulator)
- SMG7 (SMG7 nonsense mediated mRNA decay factor)
- MEF2A (myocyte enhancer factor 2A)
- MAP4K4 (mitogen-activated protein kinase kinase kinase kinase 4)
- BHLHE40 (basic helix-loop-helix family member e40)
- FUT8 (fucosyltransferase 8)
- PPP2R2A (protein phosphatase 2 regulatory subunit Balpha)
- CLINT1 (clathrin interactor 1)
- DSTN (destrin, actin depolymerizing factor)
- PAPOLA (poly(A) polymerase alpha)
- PDIA6 (protein disulfide isomerase family A member 6)
- PPP4R1 (protein phosphatase 4 regulatory subunit 1)
- CDK17 (cyclin dependent kinase 17)
- SSBP2 (single stranded DNA binding protein 2)
- PARD3 (par-3 family cell polarity regulator)
- EEF1A1 (eukaryotic translation elongation factor 1 alpha 1)
- RYK (receptor like tyrosine kinase)
- AGFG1 (ArfGAP with FG repeats 1)
- TRA2B (transformer 2 beta homolog)
- SMC4 (structural maintenance of chromosomes 4)
- FAM162A (family with sequence similarity 162 member A)
- RIOK3 (RIO kinase 3)
- RLF (RLF zinc finger)
- MTMR3 (myotubularin related protein 3)
- G2E3 (G2/M-phase specific E3 ubiquitin protein ligase)

Decreased expression (100):
HSPA5, GAPDH, ACTG1, TMSB10, FTL, EXT1, ITGA2, ZSWIM6, SAMD4A, LMO7, RPL35A, HSP90B1, IGFBP3, TPT1, AHNAK, CANX, CD55, EIF1, ARHGAP5, IFI6, EFNA5, LAMB3, SOX4, LOC112694756, FTH1,
MYO1E, SDC4, ABL2, VCL, PLEC, RPS19, PARP14, RPL34, FBXO32, RPLP1, IFITM3, IFI27, PALLD, GOLGB1, SMURF1, LAMC2, PGBD5, ARHGAP20, SH3RF1, CTNND1, HLA-A, ETV6, SMAD3, RPL8, ARF1,
KDM2A, SVIL, CSTB, FNIP1, BDP1, EGFR, PTMA, OSMR, COXFA4L3, CEP350, ERBIN, CDK13, HLA-E, HLA-B, H1-0, FBXL2, SP100, RNF213, RRBP1, TJP1, TPM4, LIMCH1, PPP2R3A, PPDPF, RIGI,
BLZF1, S100A10, CTSB, RPS27A, MX2, ARIH1, INPP4B, ARHGEF3, GNAS, IFITM1, DYNC1H1, IFI16, NPC1, RPS14, VGLL3, RASAL2, CD44, BASP1, MT2A, PLSCR1, MICAL3, VIM, ANKLE2, CRABP2, SH3KBP1
